Organism: Homo sapiens
Source: CM4AI KOLF21J CRISPRi Gene Perturbation Atlas, Harmonizome

Up-regulated genes (300):
AAR2, ABCD2, ABLIM1, ACBD6, ACSS1, ADGRV1, AGAP2, ALDH1A2, ALG2, ALX3, AMBP, ANO9, AOAH, AQP3, ARG1, ARHGAP17, ASPG, ATOH1, ATOH7, AXDND1, BAHCC1, BEST4, BHLHA15, BMPR1A, BOLA2B,
C11orf86, C11orf87, C13orf46, C17orf78, C1orf74, C20orf144, C6orf58, C9orf50, CCDC158, CCDC184, CCDC27, CCDC78, CCDC9B, CD68, CEND1, CENPE, CEP152, CHRM1, CIROZ, CKMT1A, CLASRP, CLDN18, CLDN34, CLHC1, CLPX,
CNIH4, CNRIP1, COQ3, COX7A1, CPHXL2, CPLX4, CPNE8, CPO, CR2, CRELD1, CRIP2, CTAGE9, CTF1, CX3CL1, DALRD3, DAND5, DCST1, DLL4, DNAI7, DND1, DOCK1, DUSP15, DUSP28, DUSP9, DYNC2H1,
E2F2, EIF3CL, ELMOD1, EOLA2, EPHX4, EPPIN, EXOC3L1, EXOC4, EXTL1, FBXO44, FGF16, FGF23, FGF9, FPR2, FRMPD2, GAGE10, GALNT6, GBX2, GCNT3, GDA, GDPD5, GET4, GGN, GLYATL3, GNAT2,
GNRH2, GOLGA8J, GOLGA8T, GPR20, GRAPL, GRIK2, GRIN3B, GRM2, GRM8, GUCY2D, GYS2, H2BC26, HBG2, HCRT, HERC4, HIC1, HKDC1, HNRNPU, HSPB2, HTR1A, IDI2, IDUA, IER5L, IGSF10, IL17B,
INCA1, INKA1, IRX4, ISL1, ITGB2, JAML, KCND1, KCNH6, KLK14, KLK4, LAMB3, LCN15, LCN2, LHX6, LIF, LMNB1, LMX1B, LOC124904542, LRATD1, LRIT3, LRRC51, LSM14A, LUZP4, LYZ, MAB21L3,
MAGI3, MEIS1, MFAP5, MFSD8, MLANA, MLPH, MOGAT1, MRPL44, MUC6, MYO3B, NECTIN4, NHLH1, NOP58, NPAP1, NPY1R, NSG2, NUDT17, NYAP1, OCA2, OLFML1, OR2A7, OR2AT4, OR2F1, OR52K2, OR5C1,
OSR1, OVOL3, PABPC1L2B, PABPC4L, PARP10, PCDH20, PDZD9, PEAR1, PER2, PGM5, PIWIL2, PKP1, PLA2G4A, PLCG2, PLD6, PLEKHA5, PLIN1, PNLIPRP1, PPP1CA, PPP1R36, PPP1R3D, PRAP1, PRDM16, PRM1, PRSS50,
PSKH2, PTAFR, PTGER4, PTP4A1, PTPRQ, PXN, QRFP, QRFPR, RAB3IL1, RABGGTB, RAD9B, RAG2, RAMACL, RAP1GDS1, RASD2, RBM46, RCSD1, RFPL2, RGMB, RGPD4, RNASE11, RNF222, RORC, RRH, RSPO2,
RTL5, RYR2, SCIMP, SCNN1D, SDR42E2, SEMA3G, SERTM1, SH3RF3, SH3TC2, SLA2, SLC13A3, SLC17A3, SLC26A7, SLC28A1, SLC35E4, SLC44A4, SLC47A2, SLC49A3, SLC4A1, SLC6A1, SLC6A20, SMAD9, SMC1A, SMCO2, SMIM17,
SMIM22, SMIM47, SORBS1, SOX5, SPACDR, SPATA13, SPATA7, SPDYE21, SPEGNB, SPINK6, SPNS3, SPOCK2, STAB1, SYBU, TAS2R1, TAS2R43, TBC1D1, TDRD3, TDRD7, TGM2, THSD1, THTPA, TMEM179, TMPRSS11A, TNFRSF19,
TOMM5, TRIM35, TRIM72, TSPAN1, TSPAN32, TTLL10, TTLL11, TUBAL3, TUBB8, UNC5D, UNC93A, UNG, UPP2, USP6, VAV1, WIPF2, WNK4, YPEL4, ZC3H12A, ZCCHC18, ZIC4, ZNF132, ZNF260, ZNF326, ZNF624

Silenced gene: PSMD6
